Organism: Mus musculus
Source: Enrichr library HDSigDB Mouse 2021
Set type: gene signatures collected for Huntington's disease research
Resource: https://www.hdinhd.org/

Genes (1162):
Aadat, Aasdh, Abca9, Abcb4, Abcc9, Abcd2, Abhd10, Abi3bp, Ablim1, Ablim3, Abr, Acad11, Acad12, Acbd6, Accs, Ache, Acot11, Actn3, Adam19, Adam22, Adam23, Adam25, Adamts12, Adamts5, Adamtsl3,
Adamtsl4, Adamtsl5, Adarb1, Adat2, Adck1, Adcy4, Adcy6, Adcy7, Add3, Adgra3, Adgrf4, Adhfe1, Adprhl1, Afdn, Aff3, Agbl1, Agk, Agl, Agmat, Ago1, Ahdc1, Ahnak, Aif1l, Aig1, Akap13,
Akap9, Aldh1a2, Aldh5a1, Alg6, Alms1, Als2, Amacr, Amot, Amotl2, Ampd1, Amt, Angpt1, Ank1, Ank2, Ank3, Ankfy1, Ankrd16, Ankrd26, Ankrd29, Ankrd44, Ankrd50, Anks1b, Ano1, Aoc3, Apc,
Apcdd1, Aplnr, Apobec2, Aqp4, Aqp7, Ar, Arglu1, Arhgap18, Arhgap21, Arhgap24, Arhgap28, Arhgap29, Arhgap32, Arhgap35, Arhgef10, Arid4a, Armcx4, Art1, Asap1, Asap2, Asb10, Asb14, Asb15, Asb16, Asb4,
Aspa, Aspn, Asxl2, Atf7ip, Atm, Atp1b4, Atp2a1, Atp2b2, Atp2b4, Atp7b, Atp8a1, Atrx, Atxn3, Atxn7l2, Avil, B3galt2, Baz2b, Bckdhb, Bcl2, Bclaf3, Bdh2, Bdp1, Bhlhe41, Bicc1, Birc6,
Bptf, Brwd3, Btbd9, Btnl9, Btrc, C1qtnf3, C2cd3, C2cd5, Cacna1c, Cacna1s, Cacng6, Cald1, Calhm5, Calm1, Camk2a, Camk2g, Capn3, Capn6, Caprin2, Carf, Carns1, Casq1, Catsper2, Cav1, Cbfa2t2,
Ccdc14, Ccdc146, Ccdc171, Ccdc186, Ccdc80, Ccdc88a, Ccdc93, Ccdc9b, Ccn3, Ccnd2, Ccr3, Cd109, Cd248, Cd274, Cd34, Cd36, Cd38, Cdc42bpa, Cdc42bpb, Cdca7l, Cdh13, Cdk5rap3, Cdk6, Cdon, Cdrt4,
Cds2, Cecr2, Cep192, Cep290, Cep85, Cep85l, Cep95, Cercam, Cfap44, Chchd2l2, Chd2, Chd3, Chd6, Chd9, Chrdl1, Cilp, Cirbp, Clasp1, Clasp2, Clcn1, Clcn2, Clcn5, Clec2f, Clmn, Cma1,
Cmya5, Cnot6l, Cntn1, Cntrl, Cobll1, Col15a1, Col1a1, Col1a2, Col3a1, Col4a3, Col4a4, Col4a5, Col5a1, Col5a2, Col6a1, Col6a2, Colgalt2, Coq10a, Coq3, Coq9, Cox20, Cpeb3, Cped1, Cplane1, Cpq,
Creb3l2, Crebzf, Cry2, Cryzl1, Csad, Csl, Csrnp3, Ctdsp2, Ctdspl, Ctnna3, Ctnnd1, Ctps2, Cubn, Cutc, Cx3cr1, Cxcl12, Cxcr6, Cxxc5, Cyb5d1, Cyp2e1, Cyp4x1, Daam1, Dapk1, Dapk2, Dchs1,
Dclk1, Ddit4l, Ddr2, Ddx42, Ddx60, Dennd11, Dennd2c, Det1, Dgcr8, Dgkh, Dglucy, Dhx35, Dicer1, Dip2a, Dip2b, Dipk1a, Dixdc1, Dkk2, Dlc1, Dlg2, Dmd, Dmxl1, Dmxl2, Dnajc28, Dnhd1,
Dnmt3a, Dock1, Dock8, Dock9, Dop1a, Dop1b, Dpf3, Dph6, Drosha, Dsel, Dst, Dtd2, Dtx3, Dusp10, Dync1i2, Dynll2, Dyrk2, Dzip3, E2f8, Ebf1, Ebf2, Ebf3, Echdc2, Ecm2, Eef2k,
Efhc1, Efr3b, Egfr, Eif4h, Elapor2, Eml1, Enc1, Enpep, Enpp5, Ep300, Epb41l2, Epdr1, Epg5, Epm2aip1, Erbb3, Erbb4, Erc1, Eri2, Esr1, Etaa1, Etfbkmt, Etv1, Ewsr1, Exoc4, Ext1,
Extl1, Fads2, Fam111a, Fam120c, Fam13c, Fam217b, Fam78a, Fam98b, Fancc, Fancm, Fap, Fas, Fat1, Fat4, Fbn1, Fbp2, Fbxo40, Fbxw2, Fbxw7, Fer, Fgd5, Fgf6, Fgl2, Fhl3, Filip1,
Filip1l, Fitm1, Fktn, Flnb, Flrt2, Fmnl3, Fmo4, Fn1, Fnbp4, Fndc3a, Fras1, Frem1, Frem2, Frk, Frmd6, Frmpd1, Fry, Fth1, Fubp3, Fundc1, Fus, Fut10, Fxyd6, Fyco1, Fzd4,
Fzd7, G0s2, Gab1, Gab3, Gabbr1, Gabre, Gadl1, Galt, Garnl3, Gas7, Gdap1, Gen1, Gfod1, Ggta1, Gimap7, Glce, Glt8d2, Gm2a, Gng2, Gnptab, Golga2, Golgb1, Gpam, Gpatch11, Gpatch8,
Gpc6, Gpd1, Gpr135, Gpr21, Gpr52, Gprasp1, Gprasp2, Gpt2, Gramd1b, Grb14, Grk3, Gsn, Gsta13, Gstm2, Gstm7, Gucy1a1, Gucy1a2, Gys1, Hcn1, Heatr6, Hectd4, Heg1, Helz, Herc1, Herc2,
Herc6, Hgsnat, Hibch, Hjv, Hlcs, Hlf, Hltf, Hmbox1, Hmcn1, Hmgcs1, Hoxa2, Hoxa5, Hoxa9, Hps4, Hs3st5, Hspa2, Hspg2, Hyal4, Ibtk, Ica1l, Ifi44, Ifi44l, Ifit1bl1, Ifit2, Ifit3,
Ifna14, Ift172, Ift80, Ift81, Igdcc4, Igf2, Igfbp5, Igip, Igll1, Igsf9b, Iho1, Ikbkb, Ikzf2, Il16, Il17d, Il17rd, Inmt, Ino80d, Irs1, Islr, Itfg1, Itfg2, Itga11, Itga7, Itga8,
Itga9, Itgb1bp2, Itgb6, Itgbl1, Itih4, Itih5, Itpkb, Itpr2, Jak2, Jaml, Jarid2, Jph1, Jph2, Kalrn, Kat2a, Kat6b, Kbtbd12, Kbtbd3, Kcnip2, Kcnj2, Kcnj3, Kcnn2, Kdm5a, Kif13a, Kif13b,
Kin, Klf12, Klf13, Klhl13, Klhl3, Klhl31, Klkb1, Klrg1, Kmt2a, Kmt2c, Kmt2d, Kmt2e, Kmt5b, Kntc1, Kremen1, Krt33a, Krt81, Krt83, Krt86, Ky, L2hgdh, Lama3, Lama4, Lamb2, Lars2,
Lasp1, Lats1, Lcor, Ldb3, Ldlrad4, Lefty1, Lefty2, Leng8, Lgals3, Lima1, Limch1, Lmo7, Lmod1, Lrba, Lrig2, Lrig3, Lrmda, Lrp6, Lrrc17, Lrrc37, Lrrfip1, Lrrtm3, Lrrtm4, Lsm14b, Lsm8,
Lsp1, Ltbp1, Ltbp4, Luc7l, Luc7l3, Lum, Lurap1, Lurap1l, Ly6g5b, Lyst, Macf1, Madd, Maf, Maged1, Magi1, Magohb, Malat1, Mamdc2, Mamstr, Map1b, Map2k6, Map3k13, Map6d1, Marcks, Marveld1,
Masp1, Matn2, Mau2, Mb, Mbd5, Mbip, Mbnl1, Mboat1, Mbtd1, Mbtps2, Mcc, Mcm9, Mcoln3, Mcts1, Mdn1, Med12, Med13, Med13l, Med14, Med23, Med24, Mef2c, Megf10, Meis1, Meox2,
Mfap4, Mfap5, Mia2, Mlec, Mlf1, Mmp16, Mon2, Mpdz, Mphosph6, Mphosph8, Mphosph9, Mrap2, Mrc2, Mroh7, Mrps18c, Mrps25, Mrtfb, Msh2, Mss51, Mstn, mt-Nd5, mt-Nd6, Mtarc1, Mtcl3, Mterf4,
Mtmr3, Mtmr4, Mtss1, Mvb12b, Myadm, Mycbp2, Myh1, Myh10, Myh2, Myh3, Myh6, Myh7, Myh7b, Myl1, Mylip, Mylk2, Mylk3, Myo15b, Myo18a, Myo18b, Myo5a, Myo5c, Myo6, Myo9a, Myoc,
Myof, Myom1, Myom2, Myom3, Myorg, Myot, Myoz3, Mypn, Mysm1, N4bp2, N4bp2l2, Naa40, Naalad2, Naaladl2, Nap1l2, Nav1, Nav2, Nav3, Nbea, Nbeal1, Ncald, Ncam1, Nckap5, Ncoa2, Ncoa6,
Ncor1, Ndrg2, Ndst1, Neb, Nek1, Nek10, Neo1, Nes, Nexn, Nfat5, Nfia, Nfib, Nfix, Nhlrc2, Nicn1, Nid2, Nin, Nipal2, Nipal3, Nipsnap3b, Nkain2, Nktr, Nmnat1, Nos1, Notch2,
Notch3, Nova1, Nphp1, Npnt, Nptn, Npy1r, Npy6r, Nr2c1, Nrap, Nrbp2, Nrep, Nrg4, Nrp1, Nsd1, Nsd3, Nsrp1, Nsun3, Nsun6, Nt5c1a, Nxpe3, Obscn, Obsl1, Odf2l, Ofd1, Ogn,
Ogt, Olfml1, Olfml2b, Omd, Ophn1, Orm1, Ormdl1, Ormdl3, Osbpl7, Osgepl1, P2ry1, Pacs2, Palmd, Pan2, Pan3, Pank1, Paqr9, Pard3b, Parp14, Parp4, Pax3, Pbx1, Pbx2, Pcdh9, Pcdhb13,
Pcdhb16, Pcdhb17, Pcdhb18, Pcdhb19, Pcdhb3, Pcdhb7, Pcdhgc5, Pcid2, Pcolce, Pcyox1, Pdcd1lg2, Pde5a, Pde7b, Pdgfrb, Pdha1, Pdha2, Pdp1, Pdpr, Pdzd2, Pebp4, Peg3, Per3, Pfkfb1, Pfkm, Pgam2,
Pgap1, Pgr, Phactr2, Phka2, Phldb1, Phldb2, Phospho2, Pi16, Piezo2, Pigl, Pigm, Pik3c2b, Pikfyve, Pilrb2, Pkd1l1, Pkd2, Pkm, Plagl1, Plcb1, Plcb4, Plcd4, Plcz1, Pld1, Plec, Plekha5,
Plxdc1, Plxnc1, Pnisr, Podn, Pogz, Pole, Pomk, Pou2f1, Ppargc1b, Ppfibp1, Ppfibp2, Ppic, Ppm1k, Ppp1r12b, Ppp1r2, Ppp1r3a, Ppp1r3c, Ppp2r1b, Ppp2r3a, Ppwd1, Prdm9, Prex2, Prickle1, Prkag3, Prkd1,
Prkn, Prpf18, Prph2, Prr14l, Prrc2c, Prss23, Psd3, Ptcd2, Pter, Ptgdr, Ptpn13, Ptprb, Ptprd, Ptprf, Ptprm, Ptprs, Pwwp3b, Pygm, Qdpr, Rabgap1l, Rad51b, Rad52, Ralgapa1, Rapgef1, Rapgef2,
Raph1, Rasa1, Rasa4, Rasgrp3, Rassf2, Rassf4, Rassf9, Rbak, Rbfox2, Rbm14, Rbm24, Rbm25, Rbm3, Rbm39, Rbm41, Rbm43, Rbm5, Rbms2, Rbms3, Rcan2, Rcbtb1, Rcl1, Rcsd1, Rdh5, Reck,
Reep1, Reln, Rergl, Resf1, Ret, Rfx7, Rgn, Rhobtb1, Rimklb, Rnf168, Rnf213, Rnf217, Rnpc3, Robo1, Rps6ka2, Rps6ka6, Rsad2, Rskr, Rtn4ip1, Rttn, Rufy3, Runx1t1, Rwdd3, Rxrg, Ryr1,
Saal1, Sacs, Samd9l, Sbf2, Scai, Scara5, Scin, Scn2b, Scn4a, Scn4b, Scn7a, Scn9a, Scrn1, Scube2, Sec14l5, Sec16b, Sec31b, Secisbp2l, Sema3c, Sema5a, Sema6a, Sema6c, Sema6d, Senp7, Septin11,
Setbp1, Setd4, Sf1, Sf3a3, Sfrp4, Sgcd, Sh3pxd2a, Sh3yl1, Shcbp1, Shisa4, Shpk, Shprh, Sidt2, Six1, Slc10a7, Slc12a2, Slc12a6, Slc15a2, Slc18b1, Slc23a2, Slc25a12, Slc25a16, Slc25a34, Slc25a36, Slc25a40,
Slc29a2, Slc2a12, Slc2a4, Slc35e3, Slc36a2, Slc38a3, Slc40a1, Slc41a2, Slc67a2, Slc6a1, Slf1, Slit3, Smad2, Smad9, Smarca2, Smc6, Smcp, Smg6, Smyd1, Snca, Snrnp35, Snrnp70, Snrpa1, Snrpn, Snx21,
Snx33, Sorbs2, Sorl1, Sox6, Sp4, Sparc, Spata20, Spata22, Spata25, Spice1, Spry2, Sptan1, Sptbn1, Spx, Srcap, Srrm2, Srsf1, Srsf10, Srsf2, Srsf5, Sspn, St8sia2, Stac3, Stambpl1, Ston2,
Stx16, Stxbp4, Sugp2, Sumf1, Sumo2, Sumo3, Suox, Svil, Sync, Syne1, Syne3, Synm, Synpo2l, Sypl2, Sytl2, Tacc2, Taf1, Taf15, Tal2, Tamm41, Taok1, Tapbpl, Tardbp, Tbc1d16, Tcap,
Tceal7, Tcf4, Tcf7l2, Tdrd6, Tead1, Tenm1, Tespa1, Tet1, Tet2, Tgfb2, Thbs3, Thrsp, Thy1, Tlcd5, Tln2, Tlr6, Tm6sf1, Tmem117, Tmem119, Tmem131l, Tmem144, Tmem161b, Tmem182, Tmem234, Tmem255a,
Tmem63a, Tmem74b, Tmem8b, Tmem94, Tmod2, Tmprss5, Tnfrsf19, Tnfsf10, Tnik, Tnrc6a, Tnrc6b, Tnrc6c, Tns1, Tnxb, Tob1, Tob2, Togaram1, Tom1l2, Tpcn1, Tpi1, Tpm1, Tra2a, Traf5, Trak1, Trdn,
Trerf1, Trhr, Trim45, Trim52, Trim55, Trim7, Trio, Trip4, Trmt11, Tro, Trpc1, Trpm4, Trps1, Trpv1, Trrap, Tshz2, Tspan18, Tspan2, Tspyl5, Ttc14, Ttc17, Ttc28, Ttc3, Tuba1a, Tuba1b,
Tubg2, Tubgcp3, Tubgcp5, Tug1, Tulp4, Txlnb, Uaca, Uba7, Ugt3a2, Unc13b, Upf3a, Usp2, Usp32, Usp40, Usp46, Usp48, Usp54, Utrn, Vkorc1l1, Vps13a, Vps13b, Vps13c, Vps39, Vsig10, Vsnl1,
Vstm4, Wdfy3, Wdr11, Wdr6, Wdr7, Wnk1, Wnt5a, Wsb1, Xk, Xkr6, Xpa, Xpo4, Ylpm1, Ythdc2, Zbtb20, Zc3h13, Zdhhc11, Zeb2, Zfhx4, Zfp3, Zfpm2, Zfyve16, Zfyve26, Zgrf1, Zhx3,
Zic1, Zkscan8, Zmat1, Zmym2, Zmym3, Znrf1, Zrsr2-ps1, Zscan20, Zscan26, Zscan30, Zxdb, Zxdc

Set: Genes Up-Regulated In Myotonic Dystrophy 1 Markers In Human Skeletal Muscle GSE48828
Study: GSE48828
